# MCTS2

Organism: Homo sapiens
Source: CM4AI KOLF21J CRISPRi Gene Perturbation Atlas, Harmonizome

Up-regulated genes (215):
SNPH, PLGLB1, SERPINB7, ZEB2, DERA, ZC3H12D, SLAIN2, LCN2, CLRN1, ANKS4B, CD14, GSDMD, CLEC1A, ZNF804B, ZNF804A, RAX, ATOH7, ELAVL4, CD28, RBBP5, TBX20, PLEKHG3, KRABD5, BARX2, HMGCLL1,
ZNF607, RRAD, ZNF257, HTR1B, PGR, H2BC11, SOX18, KITLG, CLEC5A, LCAT, AIMP2, PAX3, C2orf78, FBXL8, KASH5, TEX19, GLYAT, ZNF362, CFAP74, MUCL3, HTR2A, IRX1, GPR62, CLEC2D, NHLRC1,
WAS, OAZ3, RSPH4A, ZSCAN9, MAGIX, HK3, MAPK11, ADAM18, NUTM2A, BANK1, NEU4, CIMAP1D, ALK, SLC25A41, PCDHGB5, TPH1, RECK, THAP5, TNR, GGT6, VSNL1, WDR93, PLA2G5, ZMYND10, UCMA,
PCDHB11, OR4D9, KCNJ9, LMOD3, TOR3A, ZNF318, MS4A5, GHRH, GJA3, GNS, PITX3, LBX2, STK36, LGALS4, MC5R, ORMDL2, SIPA1, UBR2, OOSP3, ACE2, SRGN, TRIM74, HRH4, FCMR, PRODH2,
TXNDC8, CEACAM16, OLIG3, SUMO2, CER1, AQP1, GUCY1A1, ATP13A4, CCR6, CHRNB2, ACAD10, PTBP3, CAMTA1, KLK6, TRPC7, PTMS, RPRD2, IL37, FCER2, CELF6, SLC25A43, RNF103, KXD1, GABRA4, IL27,
PSG1, SERP1, DRC5, CSN2, LIX1, OR13G1, SBSN, PRSS54, VSIG10L2, SMPD3, SYCP2, FAM240C, PNMT, OR2AG2, KIAA1328, H4C14, TRIM77, PPP1CC, PAN2, CIITA, KDM8, LRRC32, TUBA3D, NRGN, MCM8,
ABCG5, HSPA6, JCHAIN, OCSTAMP, TMEM100, KIF19, KCNK3, CENPC, PLCH2, AGAP2, DERPC, MGP, AKR7L, KCNA2, TEX12, EPX, KAZALD1, ANKRD11, CYP4A22, OR2L2, CDH17, OXGR1, HSPB1, LRIT3, CARD6,
CDCP2, EDEM3, TPTE, CCDC70, VEGFD, REST, CHST14, ADGRG7, LELP1, NR5A1, TMEM176A, ZC3H11D, TMEM184A, LGR6, MGAM2, H2AC1, LCN1, ABCC11, NRN1, ZNF16, EMILIN2, PKNOX2, GSTM5, TCAF2, ANKRD62,
ITGAD, PPP1R27, CD80, C9orf57, SMIM45, GPR12, TMEM255A, SLC6A2, CPLX3, LAMB3, TUSC3, RGS13, RBBP8NL, TMPRSS7, PNKD
